# BRD-A28970875_-666_HT29_6.0_h_10.0_um

Organism: Homo sapiens
Source: Harmonizome dataset LINCS L1000 CMAP Signatures of Differentially Expressed Genes for Small Molecules
Set type: small molecule perturbation
Association: gene-small molecule associations by differential expression of gene following small molecule perturbation
Measurement: gene expression by L1000 assay

Increased expression (146):
1060P11.3 AARS1 ADM ARMCX3 ATF3 ATF4 ATP1A2 BAG3 BIRC3 BTG1 BTG3 CARS1 CCNL1 CD55 CDKN1A CEBPD CFLAR CHAC1 CHORDC1 CLIC4 COL5A2 CSRP2 CXCL8 DDIT3 DDIT4
DNAJB1 DNAJB2 DNAJB4 DNAJB9 DUSP1 EGFR EGR1 EIF2AK3 EIF5 ELOVL5 EMP1 FBN2 FHL1 FHL2 FN1 FOS FOSL1 GADD45A GADD45B GALC GARS1 GUSBP11 HBEGF HERPUD1 HLA-B
HMGCS1 HSPA13 HSPA1A HSPA2 HSPA5 HSPA6 HSPB1 HSPH1 IER5 IFRD1 IGHD IGKV1-5 IGKV4-1 IGLJ3 IL6ST INHBA IRF7 IRS2 JMJD6 JOSD1 JUN JUNB JUND KLF4 KLF6
KLF9 LDLR MAFF MAP1LC3B MAP7 MARS1 MME MT1E MT1F MT1G MT1H MT1HL1 MT1M MT1X MTSS1 NEBL NFIL3 NFKBIE NIBAN1 NR4A1 NR4A2 NR4A3 NRIP1 OSER1 P4HA2
PAPSS2 PCK2 PER1 PHLDA1 PMAIP1 PPP1R15A PSAT1 PTGS2 RABGAP1L RB1CC1 RCBTB2 RELB RGS1 RGS2 RHOB RHOBTB3 RIOK3 RRAD RSRC2 S100P SELE SERPINH1 SIK1 SLC3A2 SLC7A11
SMAD3 SMURF2 SPAG9 SPARCL1 SQSTM1 TCEAL9 THBS1 TIMP3 TNFAIP3 TNPO1 TRA2A TSC22D3 TSPYL2 TUFT1 VEGFA WARS1 XBP1 YPEL5 ZBTB38 ZFAND5 ZNF331

Decreased expression (67):
ANP32A, ARL6IP5, AURKA, B3GNT1, BIRC5, BMP4, CA12, CANT1, CCNA2, CCNF, CDC20, CDK1, CDKN3, CENPA, CHI3L1, CSK, CTSH, DENND2D, DLGAP5, DUSP7, EIF4E, ENC1, ERBB2, ESR1, EXOSC4,
F12, FEN1, GATA2, GEMIN4, HOXA10, HPGD, IMP3, LGALS3, LY6E, MARCKSL1, METAP1, MGST2, MPZL1, MSH6, NFIB, NQO1, PDCD2, PGRMC1, PIK3C2B, PLK1, PODXL, POLE2, POLR3K, PPIH, PRKCB,
RRP1B, RRS1, S100A9, SINHCAF, SLIRP, SORL1, SOX4, SUV39H1, SYPL1, TARP, TCN1, TLCD3A, TLE1, TMEM109, TMEM158, TMX1, WT1
